LJP006 HME1 24H-A443654-10
Homo sapiens, Enrichr library LINCS L1000 Chem Pert

Set type: genes differentially expressed after treatment with a drug or compound
Resource: https://clue.io/

Up-regulated or higher (73):
SERPINF1, E2F2, TAGLN, PDCD4, REL, SNHG32, FBP1, XK, LOC100505650, RPS5, ASPN, SFRP4, ACKR3, BCL11A, GPX3, PAN2, COL10A1, TSPAN7, CALCA, IGFBP3, SUSD4, PLCB4, SMYD3, TUSC3, SLC7A8,
TPSAB1, GUSBP3, RABGAP1L, LRRC17, TXNIP, C1S, SEL1L3, EPHB2, NUP210, PRKAR2B, PAX8, ADCY7, FRY, SPON1, BAMBI, ENO2, MMP12, BPIFA1, RPL31, CLU, CALB1, TFF3, SERPINA5, CROT, COMP,
CFD, IDS, ALDH2, AOC1, COL3A1, RARRES1, IFITM1, MLLT11, STAT3, PDGFRL, FGL2, MATN2, SLC26A2, CREB1, MFAP5, SLC1A4, HDGFL3, SPR, MYCN, AQP1, COL11A1, LEFTY1, TPSB2

Down-regulated or lower (39):
- ADM (adrenomedullin)
- ARNT2 (aryl hydrocarbon receptor nuclear translocator 2)
- AZGP1 (alpha-2-glycoprotein 1, zinc-binding)
- CA2 (carbonic anhydrase 2)
- CKS1B (CDC28 protein kinase regulatory subunit 1B)
- DDIT4 (DNA damage inducible transcript 4)
- DKK1 (dickkopf Wnt signaling pathway inhibitor 1)
- DNAJB1 (DnaJ heat shock protein family (Hsp40) member B1)
- FKBP4 (FKBP prolyl isomerase 4)
- GDF15 (growth differentiation factor 15)
- GNAS (GNAS complex locus)
- HSP90AA1 (heat shock protein 90 alpha family class A member 1)
- IFI16 (interferon gamma inducible protein 16)
- IRS2 (insulin receptor substrate 2)
- ITGA6 (integrin subunit alpha 6)
- KLF6 (KLF transcription factor 6)
- KPNA2 (karyopherin subunit alpha 2)
- KRT15 (keratin 15)
- KRT81 (keratin 81)
- LRIG1 (leucine rich repeats and immunoglobulin like domains 1)
- MAFF (MAF bZIP transcription factor F)
- NPTX2 (neuronal pentraxin 2)
- PCDH9 (protocadherin 9)
- PLK1 (polo like kinase 1)
- PSD3 (pleckstrin and Sec7 domain containing 3)
- PTX3 (pentraxin 3)
- PXDN (peroxidasin)
- RBMS1 (RNA binding motif single stranded interacting protein 1)
- RRM2 (ribonucleotide reductase regulatory subunit M2)
- S100A10 (S100 calcium binding protein A10)
- S100P (S100 calcium binding protein P)
- SLC38A2 (solute carrier family 38 member 2)
- SPTBN1 (spectrin beta, non-erythrocytic 1)
- SRP72 (signal recognition particle 72)
- STOM (stomatin)
- TACSTD2 (tumor associated calcium signal transducer 2)
- TIPARP (TCDD inducible poly(ADP-ribose) polymerase)
- TM4SF1 (transmembrane 4 L six family member 1)
- TYMS (thymidylate synthetase)
